Organism: Homo sapiens
Source: BioGRID ORCS
Library: Human genome-wide library v1 (CRISPRn, knockout, Cas9)
Format: Pool, positive selection
Genes scored: 16266
Study: Ma H (2015), PMID 26190106

Hits (7):
- SEL1L (SEL1L adaptor subunit of SYVN1 ubiquitin ligase): Read counts 3.51e+04
- SYVN1 (synoviolin 1): Read counts 2.27e+04
- EMC3 (ER membrane protein complex subunit 3): Read counts 1.61e+04
- UBE2J1 (ubiquitin conjugating enzyme E2 J1): Read counts 9.03e+03
- EMC2 (ER membrane protein complex subunit 2): Read counts 7.88e+03
- DERL2 (derlin 2): Read counts 1.98e+03
- UBE2G2 (ubiquitin conjugating enzyme E2 G2): Read counts 1.4e+03

Screen: Increased resistance to virus in HEK293-FT, Virus: West Nile virus 2 MOI
KO of these genes increases survival of cell exposed to West Nile virus|These genes are essential to killing by West Nile virus
Cells: HEK293-FT (Embryonic Kidney Cell Line)
Setup: Virus Exposure, 12 Days, Virus: West Nile virus 2 MOI
Phenotype: response to virus
